Gene list: CPC015 MCF7 24H-ranitidine-10.0
Species: Homo sapiens
Database: Enrichr library LINCS L1000 Chem Pert
Set type: genes differentially expressed after treatment with a drug or compound
Resource: https://clue.io/

Up-regulated or higher (13):
DKK3, FSD1, GFUS, GMFB, INSIG1, MARS1, MEAK7, PRKX, PRY, RGS2, TSPAN3, ZWINT, ZXDB

Down-regulated or lower (17):
DCHS2, CYLD, CCDC33, DPYD, CALM1, FAM135A, DCPS, ZNF451, AGL, FASTKD2, CEBPE, NR3C2, CRYZ, ALMS1, ITGA8, ARPP19, CLDN14
